# ABCB11

Organism: Homo sapiens
Source: Enrichr library LINCS L1000 CRISPR KO Consensus Sigs
Set type: genes differentially expressed after knockdown, knockout, mutation or overexpression of the named gene
Resource: https://maayanlab.cloud/sigcom-lincs/#/Download

Up-regulated or higher (245):
ABCA8, ABCG2, ABHD17B, ABLIM1, ADAM10, ADD3, AGPS, AKT3, ALCAM, ALDH1A1, ALDH5A1, AMACR, ANXA1, APOLD1, AQP8, ARHGEF3, ASPA, ATF3, ATP8B1, BAALC, BAMBI, BAX, BBOX1, BHLHE41, BMP7,
BTG2, CALB1, CCDC81, CD69, CDH1, CDH17, CEACAM5, CEMIP, CERS6, CH25H, CHAC1, CHGB, CHI3L2, CHL1, CHPT1, CLCA4, CLDN7, CLDN8, CLEC2B, COBL, COG7, CORO1A, COX4I1, COX5A, CRABP1,
CRK, CRYAB, CST1, CST7, CSTA, CX3CR1, CXADR, CXCL1, CXCL5, CXCL8, CYTIP, DAXX, DDB2, DIPK1A, DNAJC7, DOK5, DSC3, DSG3, DSP, EGR1, EHF, EIF3A, EIF5, ELF5, ESRP1,
ETFB, ETHE1, FABP5, FABP7, FAIM, FAR2, FCGBP, FERMT1, FYB1, GABRP, GALNT1, GASK1B, GATA6, GJA1, GPM6B, GPRC5B, GPX2, HACD1, HBEGF, HERPUD1, HEY1, HIRA, HMGCS2, HSPA1A, HSPA2,
HSPA5, HSPD1, IER5, IKBKE, IKZF1, IL17RA, IL20RA, IRF6, IRS2, ISG20, JCHAIN, KDSR, KHDRBS3, KLF2, KLF4, KLF6, KLF9, KLHL24, KLK10, KLK11, KLK6, KLK8, KRT13, KRT14, KRT15,
KRT6A, LAMP3, LCK, LCN2, LIPG, LTF, LUM, LXN, LY6D, MAFF, MAGEH1, MAP7, MARCKS, MBD2, METRN, MEX3C, MID1IP1, MMP1, MMP12, MPO, MRPS33, MUC2, MUC4, MVP, MZB1,
NEBL, NMRK1, NOLC1, NOX1, NPIPB3, NRCAM, NSA2, NT5E, NUDT9, OLFML2A, OPHN1, OPTN, OSBPL1A, OXA1L, PADI2, PDE4B, PEBP1, PI3, PMAIP1, PMP2, PODXL, POU2AF1, PPP1R15A, PRKCQ, PRSS21,
PRTN3, PTGER4, PTHLH, PTK2B, PTX3, QRSL1, RAPGEF5, RARRES1, RBM34, RELB, RGCC, RGS1, RGS4, RGS5, RNF125, RNF128, RSL1D1, RXYLT1, S100A14, S100A7, S100P, SCD5, SCGB2A1, SDF2L1, SELE,
SERPINA3, SERPINB2, SERPINB3, SERPINB4, SERPINB5, SFRP4, SGK1, SIK1, SIRPA, SLC2A3, SLC39A8, SLC7A7, SLPI, SMARCD2, SNRPD1, SOSTDC1, SOX10, SOX9, SPRR3, SSR3, TCN1, TCTA, TFF1, THBS2, TMEM47,
TNFAIP3, TNFSF10, TRIM22, TRIM29, TRMT2B, TSPAN3, TSPO, TXNL1, TXNL4A, VPS4B, WDR7, ZFP36, ZKSCAN1, ZNF264, ZNF318, ZNF430, ZNF652, ZNF665, ZNF721, ZNF91

Down-regulated or lower (245):
RERE, TIMP1, ACAT2, CPE, DYNLT1, AGR2, RBPJ, CHIC2, PPM1B, COL4A5, MGLL, ANPEP, ENO1, GMPR, PLD3, MEIS1, NOTCH2, OBSL1, NCAPD3, DHCR24, MT2A, NXN, KYNU, FBP1, UAP1,
P4HB, NINJ2, MT1F, TPSB2, TNC, EMP2, CDKN1C, BMI1, PER3, CST3, CCNG2, ACADVL, C1QB, MAOA, ADAM9, SPART, SERPING1, DIDO1, CERK, CCDC92, TGFBI, OTUD3, ANGPTL2, LYPD1, PDGFC,
ACAD8, CRY1, FGFR3, KANK2, RPS4Y1, ADIPOR2, MYBL1, AGRN, RTN2, PPP1R3C, SLC37A4, SUB1, IL13RA2, ISG15, FAM13A, CHN1, PRKAR2B, SIRT3, FADS2, NRP1, DES, FARP1, CRIP2, LDOC1, AKT1,
ENPP2, CADM1, ITGB3BP, LGALS1, PCP4, NADK, ARPP19, PLCB3, FOXF1, CD40, TBC1D9, CIT, TNS3, ABCB6, PIMREG, FBLN1, CILP, C1QA, TIMM22, SMAD1, CTSC, SMTN, ADGRL2, ARG2, CLU,
MEIS2, SPRED2, HMGN3, AKR1C3, AKR1C1, XPO7, DBN1, MRFAP1L1, SC5D, ACSL4, TPSAB1, HLA-DQB1, SDC2, ESPL1, ADCY1, PGD, TSPAN9, TXLNA, PRDX2, OGFOD3, ACACA, IFITM2, IGSF3, COL6A2, PHTF2,
P3H2, GSTM3, CCL2, ANXA5, LRBA, MT1E, PIKFYVE, LPIN2, ALB, LPCAT1, CLTC, CD320, CP, SELENOP, OLFM1, COMP, PRKCZ, RXRA, PPP1CA, MDK, UCP2, MT1G, SMYD3, FNDC3A, CD9,
INSIG1, BST2, SUCO, GLUL, FBN2, C2CD2, VKORC1, HOXC6, SLC24A3, IFI44, ABCC4, GLS, PPP1R1A, FGFR1, SLCO4A1, SDC3, PDE10A, PLS3, PKM, INPP5A, CBX6, FSTL1, HOXC10, TYROBP, CCND2,
NPTX2, VTCN1, TFPI, CNN3, TM7SF2, GPNMB, CCL19, TMEM123, G0S2, GNA11, APOC3, FASN, SLC7A1, IGFBP1, LSS, IGFBP2, SPP1, GPX3, ZCCHC24, RMND5B, FADS1, LY6E, KIAA0232, NFATC3, IFI30,
NEMP1, THBS4, STK26, ACTN4, TRMT5, MMP2, IFI44L, SSBP2, LAMP5, PLA1A, ASPH, PCOLCE, ALDH4A1, CXCL14, AKR7A2, IGFBP5, HAMP, S100A4, TNS1, SOCS5, AXL, ELK3, PLXNB2, UBE2E3, UBR4,
PDLIM7, NPY, S100A11, LGR4, APOB, FBXO3, TGFB1, SOAT1, JPT2, MFF, CITED2, KAT2B, VPS72, PFN2, DVL1, WTAP, TBC1D16, IL11RA, SIX1, CAMKK2
